Organism: Homo sapiens
Source: Enrichr library L1000 Kinase and GPCR Perturbations
Set type: genes differentially expressed after knockdown, knockout, mutation or overexpression of the named gene
Resource: https://clue.io/

Up-regulated or higher (300):
ZNF562, JAK3, SENP5, SUGP2, LARGE1, PSMD12, CHAT, PHAF1, PGLYRP4, AANAT, TRAP1, FZD8, CCHCR1, PRDM12, ICA1, HBE1, RBM6, MAU2, PCGF3, RPL10, TLX2, CHERP, LOC100093698, MEAK7, AFDN,
AP2A2, SPAG8, ZNF440, AP3M2, HDAC6, MYC, LINC03124, TREX2, BRF2, DCAF13, IRF3, DRD4, RARB, ADCYAP1R1, MZF1, SYN2, OPN1SW, ZNF460, POU2F2, TSPYL2, SHC3, USP22, ASMT, CRYGB, OPRK1,
HR44, THPO, NIPAL3, CACNA1E, KRT37, IFNB1, EFNA5, EXTL3, OCM2, GABRG3, FETUB, MLH3, RXFP3, DNAJB12, DOT1L, CTSS, MAN2C1, KIF26B, SYMPK, HS6ST1, PCDH11Y, KLHL36, TP73, MTNR1B, TTC22,
AFF2, ACTL7A, IL19, KAZN, CAPN10, MICOS10P1, DNAJA4, ZNF821, OR7C1, CFAP74, GNAT1, KRTAP2-4, TSGA10, MLXIP, TMF1, GRIK4, TEC, CARS2, PCDHA2, CRHR2, PCDHGA9, CSNK1D, ADAMTS12, TRIP11, MINDY2,
CNOT2, LGI2, GRK4, KDM4A, NUBPL, PTGER1, CFAP46, THRA, CDK13, RCVRN, GMEB2, KCNQ2, TXK, ZNF215, SCAND2P, C14ORF56, ZNF79, MSH3, HCRT, PSG11, OSBPL10, TAF13, MIP, STAM2, NR2F6,
ARHGEF12, USP27X, PARP6, CCDC177, TMCO6, ZNF84, HHLA1, SUPT20H, H2BC11, MMP27, CKB, LARP1, EML2, IFNA21, LOC220077, VSIG10, XPNPEP1, SYNGR4, CNOT4, KRI1, IFNA2, FGF8, ADAM18, KIR2DL4, SRRT,
TSEN2, PRX, GLE1, GHSR, CASS4, TXNRD1, ZNF250, RAB30, PCNX2, PIK3R3, RBMXL2, DNAH9, PLCH1, PKNOX1, PDE6B, TREM1, ALOXE3, DDA1, AGGF1, MED25, DYNC2I1, LRRC37BP1, TSSK2, BRSK2, SIGLEC8,
SPATA6L, EMSY, GAS8-AS1, LRRC3, MGAT3, USP15, BTRC, H6PD, DNAI1, MC3R, SIKE1, PPP1R26, AVPR1A, MEP1B, ZNF41, KIR2DL5A, UBE2Q1, KRT19P2, ZNF444, PRPS1L1, BTN2A1, IFNA7, LOC100130354, RGS7, AXIN1,
MTMR1, DNAAF1, PPP2CB, SLC17A7, HOXA2, MAP3K13, EDA, KCNJ5, PSG7, FLJ42627, HYDIN, PRDM10, COQ8B, MGC2889, SCIN, CCDC87, SLC6A20, SLC35A1, KHDC4, BTNL2, MAPK11, MYBBP1A, WDR41, XIAP, C5AR2,
MTNAP1, SLC30A4, MORC2, F2R, DISC1, DDX3X, CYSLTR1, IFT54, KLHL35, RRN3P1, GARNL3, ALK, HUS1, HCG9, HTR2A, TNFRSF4, ST20, PSKH1, DTNB, CRYBB1, GUCY2F, DOCK6, CCDC28B, EVI5, APC2,
THRB, GNAT2, HERC4, CETN1, TMEM8B, ZNF254, TIAM1, DKFZP434A062, CACNA1B, GPR50, N4BP1, SUGP1, WNT6, CDC37, EXOC7, OR2H1, PPP4R4, SLITRK2, PUF60, POU3F3, TBX1, ZNF701, ARSD, SLC25A42, HCN4,
ZNF549, SSTR4, HP, KXD1, DOC2B, PMCH, TACR3, RBMS2, NEU2, LOC100131532, PAX7, WNT1, PPIEL, MYO7B, TONSL, SPTLC3, KRTAP1-3, LILRB1, MYCNOS, CBFA2T2, CAMK1G, LOC92249, CHRNB4, FAT1, BTN2A3P

Down-regulated or lower (300):
AAAS, ABCC2, ABCD2, ABCF2, ABRAXAS2, ACADS, ACLY, ACP6, ADAMTS8, ADRB1, ADTRP, AGFG2, AGMAT, ALKBH4, AMOT, ANAPC13, ANK1, ANKS1B, ANXA11, ANXA7, AP1S2, AP4E1, APBB2, APEX1, ARL2,
ARSF, ATMIN, ATP5MG, ATP6V1D, ATXN2L, AUNIP, AURKA, BIRC5, BORCS6, BUB1, C1QBP, CAPN11, CASQ2, CBLB, CCDC134, CCDC15, CCDC82, CCNB2, CD3G, CDC25C, CDH22, CDK4, CENPO, CFAP70, CGGBP1,
CHAF1A, CHRNE, CIITA, CMKLR1, CNGB3, COPS8, CPNE3, CRYGC, CRYGD, CTAGE1, CUL4B, CYCS, DAG1, DARS2, DCLK2, DCTN2, DDB2, DDO, DHX57, DNAJC16, DNM1L, DPF1, DPF3, DPYSL2, DUS4L,
DYM, EBF2, EDDM3A, EEF1G, EIF1, EIF4G2, EMC1, ENDOU, EPO, ESRRA, EXOG, EXOSC9, FAM114A2, FAM234B, FASLG, FGF17, FLJ20712, FOXC2, FOXJ2, FOXRED2, FSTL4, GART, GCFC2, GDI2, GFER,
GLP2R, GNA12, GPX5, GRB10, GTF2A1, GTSE1, GUCA1B, H2AC16, H4C1, HAUS5, HCN2, HERC3, HJURP, HOXD9, HRH3, HSD17B14, HSPA12A, HTR6, ID2B, IGH, IL3, INPP5B, JPH3, KCNA3, KCNJ12,
KCNMB2, KCTD2, KIF1C, KIF20B, KLHDC2, KRR1, KRT8, KYAT1, LHB, LINS1, LOC100287483, LOC145678, LRAT, LRRC75B, MADCAM1, MAL, MAPK9, MATN1, MBNL1, MCM3, MIIP, MLX, MORC1, MOSPD3, MRTFA,
MTFR1, MTOR, MYL10, N4BP2L1, NAGA, NCAPG, NCAPH2, NENF, NHEJ1, NOL10, NOLC1, NOS1, NOX3, NRP2, NUDT7, NUP188, NUP93, OAZ1, OCLM, OGFOD1, OGG1, OPRM1, OR12D2, P3H3, PARP2,
PCBP2, PCDH1, PCMT1, PECR, PFN1, PHB2, PIK3R4, PIN1P1, PKD2L1, PLSCR1, PLXNC1, PNPLA2, PODXL2, POLD3, PRCP, PRKAG1, PRKN, PRSS23, PSMB6, PURG, RAB3IL1, RAB7A, RABL3, RAD51B, RALB,
RANBP1, RASSF1, RBP3, RDH8, RNF8, ROBO4, RPL13A, RPL19, RPL24, RPL27, RPL30, RPL39, RPL6, RPL7, RPL7A, RPLP1, RPS10, RPS12, RPS13, RPS14, RPS15, RPS15A, RPS20, RPS23, RPS24,
RPS27, RPS27A, RPS29, RPS2P45, RPS3A, RPS4X, RPS6, RPS6KA4, RPSA, RRP7A, RRP8, RS1, RTCB, RTEL1, SCN2B, SERPINF2, SLC50A1, SLC5A12, SLC5A5, SLC7A5, SMARCD1, SMC4, SP110, SPACA1, SPAG7,
SPTBN4, STAMBPL1, STOML2, SUMO2, SUMO4, SVIL, SYDE1, TAAR3P, TAB1, TADA2A, TAF5, TAS2R4, TFAP4, THOC5, TMCO1, TMEM106C, TMEM160, TNXB, TOP3A, TOX4, TRAIP, TRIM10, TRMT44, TRPC1, TRPC3,
TTC21B, TTTY2, TUBA8, UBA52, UBE2A, UBE3B, UCP3, ULK4, USP49, VPS45, VPS53, WNT8B, XRCC6, YWHAZ, ZBTB32, ZCCHC4, ZNF143, ZNF197, ZNF287, ZNF324B, ZNF384, ZNF410, ZNF484, ZPR1, ZWINT

Gene list: ERBB2 knockdown 96h A549
